Organism: Homo sapiens
Source: CM4AI KOLF21J CRISPRi Gene Perturbation Atlas, Harmonizome

Up-regulated genes (240):
MYH7, UGT2B7, DPY30, PCM1, CALML6, RGR, SULF2, TMCO2, RPL23A, SERPINA10, ASB15, ASCL1, MCTS1, IL33, PGR, LHX9, PTPN6, CD300LF, SPINK14, GCSAML, SPACA7, ROM1, OR1L8, CSF1R, SLC9A4,
OXT, HES3, PPEF2, SULT1B1, SMPD1, SLC6A12, SASH3, AGXT2, FBF1, ITGAM, GAB2, FCN1, SCRT2, WEE2, CYP26A1, GPR85, CIMIP4, SOST, ZFP57, SOX7, WDR46, WNT9B, GK3, NIN, ADH7,
H3-5, KY, ATOH8, RELL2, EFCAB9, LOXL4, GON4L, GOLGA8O, RASSF1, CRHBP, CPED1, HGD, P2RY11, CR2, HPD, SLC23A3, CAPN14, LRRC71, FANCD2, PCDHGA2, RGS21, KIAA1755, TSR2, QRFP, HSD17B6,
CHCT1, TMIGD3, PTPN20, CCR9, SP2, UTS2B, LDHAL6B, DCAF12L1, PGAP1, GOLGA8K, ATP6V1B1, BTNL3, EVI5L, CAT, CENPB, ASDURF, FGL2, CHRNA10, GJA3, ATP1B3, SEPTIN6, HSD11B1, FGF18, LMX1B, TMBIM6,
GJC2, LYVE1, KIF15, LRTM2, COX7B2, ACTR6, TTC23L, CD69, GNRH2, CLDN9, PTPRQ, NT5C1B, SUV39H2, DMBT1, HNF1B, LRRC70, MS4A12, TIMM21, GJA9, EPB42, GIMAP4, THPO, TAS1R1, SLITRK1, SPDYE4,
SMPX, PTCRA, KCNE2, PDK4, SLC36A2, CLEC18B, ZNF562, CDH18, SSR1, TMEM89, DLD, ARL6IP4, NCKAP1L, MEP1A, MC4R, GOLGA6L4, ITLN1, SIPA1L1, HBA2, NTN3, SBK3, RNASE6, TTC16, OVOL3, PKD2L1,
ATP8B3, TCHH, PLN, MAPK8IP2, CATIP, CEP152, BTNL9, LASP1, PCDHGC5, SLC39A2, IL2RB, CCDC152, QNG1, HTD2, CELF4, ACOT9, EVI2A, MFAP5, WSB1, MS4A4E, MDFIC2, CERS2, FABP1, LILRA6, POU4F1,
BATF2, CASP4, MISP, ARL5C, CAMTA1, PLIN3, HEATR5A, IBSP, KLHL6, LHX2, SEMG1, PNMA5, C20orf202, C19orf67, ADAD2, MYBPC3, TFEC, SMDT1, ANKRD30B, C2CD4A, NUP42, ZDHHC15, TEX38, NTSR2, TAS1R2,
GUCA1B, TOMT, FLI1, ACVRL1, ZNF333, VIT, IZUMO3, AQP8, RAB7B, SHISAL2A, DEFB134, MCHR2, RGS5, EOMES, TCN2, MT1A, APOA2, FLNA, TMEM25, ANGPTL6, COQ10A, MT1M, OR2A1, CXorf65, TEX19,
STK32A, HSPB9, DAO, TEKT1, TMSB4X, ABCA6, GOLGA8T, ZNF540, ZNF496, MT4, NKX2-5, MUCL3, KIF4B, CD53, CLCA1

Silenced gene: ZNF17
